Organism: Homo sapiens
Source: CM4AI KOLF21J CRISPRi Gene Perturbation Atlas, Harmonizome

Up-regulated genes (216):
ACE2, ACSM1, ADAMTSL2, ADD3, ADRB2, AGAP9, ALAS2, APLN, APOA2, AQP1, ARMS2, ARSH, ART1, ASB9, ASCL2, ASDURF, ATM, ATP5PD, BAHCC1, BCL2L15, BTBD19, BTNL3, C17orf113, C1orf198, C3orf22,
CABCOCO1, CCL8, CD163L1, CD226, CD3E, CDK2AP1, CDK6, CEBPE, CFAP184, CIMAP1B, CLCNKA, CLRN1, CMTM5, COX7B2, CPHXL, CXCL12, CXCR6, CYP3A43, DCAF8L2, DDC, DERPC, DES, DIPK2B, DMP1, DOK2,
DUSP15, ELOVL6, EPPIN, FAM153A, FAM241B, FBXL8, FETUB, FIBIN, FITM1, FNDC9, FOXQ1, FOXR1, FPR3, FRRS1L, GARIN1A, GBX2, GCNT3, GIPC3, GJA3, GJA9, GP1BB, GPAT2, GPD1, GPHRB, GPR160,
H2BW2, HACE1, HBA1, HEBP2, HMX3, HSPA1L, HTD2, HTR4, IL31RA, ING5, IRAG2, JAG2, JCHAIN, KCNV1, KIAA0513, KLHL6, KNG1, KPNA7, KRT72, KRTAP5-2, LBX2, LIPN, LMOD3, LOC124904542, LPGAT1,
LRRC24, LRRC73, LRRC74A, LRRC74B, LRRIQ4, LRRN4CL, LSMEM2, LY6G6D, LY86, MAPK11, MGAM2, MIEF1, MPL, MPO, MS4A14, MUC7, MYBPHL, NFAM1, NHERF4, NIM1K, NKX6-1, NKX6-2, NLRC3, NOP2, NR1H4,
NR2E1, NRROS, NTRK2, NUDCD1, OPN4, OVCH2, PADI1, PAQR8, PAX4, PBDC1, PCDH10, PDE5A, PEAR1, PLA2G2A, PROP1, PRSS22, PTGFR, PTGS2, RAB33A, RBBP8NL, RBM24, REXO1, RGS4, RHAG, RILP,
RIMBP2, RWDD3, SAFB, SENP7, SERINC3, SERPINB4, SERPINB5, SIDT1, SIX2, SLC15A5, SLC26A9, SLC6A7, SLC7A9, SLC9C1, SMLR1, SOAT2, SOS1, SPATA31H1, SPMIP10, SPRED1, SSTR1, SSTR5, ST8SIA4, STYK1, SULT1A2,
SVOPL, SYCP2, TAF9B, TAS1R2, TAS2R60, TBL1X, TCIM, TDRD9, TEF, TESPA1, TEX12, TEX13B, TFIP11, TG, TMEM71, TNKS, TOP3B, TRAPPC3L, TRIM28, TSPAN1, TSPAN19, TSPAN32, TTC22, TUBG2, TXLNA,
UMOD, UPK3A, VAMP1, VSIG10L2, VSTM2A, VSX2, VWA7, WARS1, WDFY4, WDR89, ZDHHC6, ZNF593OS, ZNF626, ZNF710, ZNHIT6, ZSWIM2

Silenced gene: KAT2B
